# CPC013 A549 24H-BRD-K69852452-10.0

Organism: Homo sapiens
Source: Enrichr library LINCS L1000 Chem Pert
Set type: genes differentially expressed after treatment with a drug or compound
Resource: https://clue.io/

Up-regulated or higher (95):
JPT2 APOE DCTD ABCA4 AP1M2 ECEL1 CRBN CDK10 URI1 MPIG6B PTK2B RTN3 OXSR1 KIF5C ITGB1 HMX1 APBA1 FAM149B1 FBXL12 CREB3L1 CCNA2 ANKMY1 MELK C1orf35 CDKN3
VIPAS39 FPGS TCERG1 KNG1 KCNN1 CLEC4M COL10A1 HCG4B GAPDH CAPRIN1 EIF2B3 CBX3 FOXG1 NUSAP1 CAPZA2 HMOX1 CAP1 HDAC6 TPI1 TBXA2R ARPC2 CCDC69 CDC5L BAZ2A ATG9A
ASB4 KLF3-AS1 BMP7 GUCY1B1 GNAT1 HEMK1 NEUROG3 IKBKB BRD3OS HLF ATP2B2 SLC5A6 IFNA2 ADRA1A CCHCR1 PTN MARS1 DDIT4 AKR1B1 NPRL3 SH3BP5 HSD17B11 CCR9 CCL25 WASHC3
ALOX5AP DR1 DYRK1B APEH HNF4G DSN1 HIGD2A STIMATE CDK19 GPR22 HLA-DRB4 RNF167 LSM14A DDX28 CDC45 POU5F1P4 FKBP1A ANP32A MPC2 DNAI2

Down-regulated or lower (53):
- ADGRB3 (adhesion G protein-coupled receptor B3)
- AKT1 (AKT serine/threonine kinase 1)
- ALDH6A1 (aldehyde dehydrogenase 6 family member A1)
- ANKRD2 (ankyrin repeat domain 2)
- ANXA2P3 (annexin A2 pseudogene 3)
- APPBP2 (amyloid beta precursor protein binding protein 2)
- ARHGDIB (Rho GDP dissociation inhibitor beta)
- ARMH3 (armadillo like helical domain containing 3)
- ARTN (artemin)
- ATF4 (activating transcription factor 4)
- ATP9A (ATPase phospholipid transporting 9A)
- AURKA (aurora kinase A)
- BCAR3 (BCAR3 adaptor protein, NSP family member)
- BCAT1 (branched chain amino acid transaminase 1)
- BTN3A1 (butyrophilin subfamily 3 member A1)
- C14orf93 (chromosome 14 open reading frame 93)
- CACNA1I (calcium voltage-gated channel subunit alpha1 I)
- CALM3 (calmodulin 3)
- CAMLG (calcium modulating ligand)
- CAPN9 (calpain 9)
- CASKIN2 (CASK interacting protein 2)
- CCL18 (C-C motif chemokine ligand 18)
- CD47 (CD47 molecule)
- CDKN2D (cyclin dependent kinase inhibitor 2D)
- CHL1 (cell adhesion molecule L1 like)
- COPB2 (coat protein complex I subunit beta 2)
- COX7A2 (cytochrome c oxidase subunit 7A2)
- CSGALNACT2 (chondroitin sulfate N-acetylgalactosaminyltransferase 2)
- DEGS1 (delta 4-desaturase, sphingolipid 1)
- DTX2 (deltex E3 ubiquitin ligase 2)
- ELAVL4 (ELAV like RNA binding protein 4)
- EPS8L2 (EPS8 signaling adaptor L2)
- ERBB2 (erb-b2 receptor tyrosine kinase 2)
- ERG (ETS transcription factor ERG)
- EYA2 (EYA transcriptional coactivator and phosphatase 2)
- FEZ2 (fasciculation and elongation protein zeta 2)
- FGFR1 (fibroblast growth factor receptor 1)
- FLAD1 (flavin adenine dinucleotide synthetase 1)
- GM2A (ganglioside GM2 activator)
- IER3IP1 (immediate early response 3 interacting protein 1)
- IPO7 (importin 7)
- JMJD7 (jumonji domain containing 7)
- LRRC41 (leucine rich repeat containing 41)
- MFNG (MFNG O-fucosylpeptide 3-beta-N-acetylglucosaminyltransferase)
- MISP (mitotic spindle positioning)
- OXCT1 (3-oxoacid CoA-transferase 1)
- PGM1 (phosphoglucomutase 1)
- RETREG2 (reticulophagy regulator family member 2)
- RPAP1 (RNA polymerase II associated protein 1)
- SKP1 (S-phase kinase associated protein 1)
- SNHG20 (small nucleolar RNA host gene 20)
- TGFBR2 (transforming growth factor beta receptor 2)
- WASF3 (WASP family member 3)
